Organism: Homo sapiens
Source: CM4AI KOLF21J CRISPRi Gene Perturbation Atlas, Harmonizome

Up-regulated genes (249):
CAVIN4, GRK2, IL16, PTEN, ACTG1, IL17B, PGM5, VSTM1, ZNF440, RPL38, CORO1B, PSCA, ILF3, LATS2, MAP3K7, STEAP4, BRI3, MYRFL, TNFRSF13B, OSR2, MAGEA3, SBSN, SPAM1, GPR61, OLIG3,
HUS1B, SLC17A3, MAN1B1, KCNJ4, ITIH2, INPP5A, DEFB124, RPL13, AKT3, RERGL, GLO1, OR10A3, INSYN1, CCR8, SLFN14, H4C8, PRR22, TMEM52B, STX11, PPP1R14B, EIF3A, RPS14, CCDC85B, F2, CPT1B,
STRIT1, TGM3, HSPE1, NOS1AP, MRPL4, GRIN1, LURAP1, OVCH1, NKD1, IL18R1, RAP1B, RPL30, DNAAF3, METTL8, UST, SV2B, PXT1, RPLP2, SIAH3, PTPRH, LRRN4CL, SRD5A2, YPEL4, SSBP1, SMLR1,
NAMPT, SGSM1, RPL12, TBX4, NR5A1, TMEM215, THPO, TMEM268, KISS1, RPL37, DTNA, NAT2, COX6C, POM121L2, SLC25A6, SPATA31H1, EIF6, RPL36A, OR2AJ1, ABCG4, KCNS1, ZNF467, DYNC2I1, RPS16, RPL10A,
FOXN4, RPS12, RPL15, SENP1, TMEM233, HMGCLL1, MGAM2, TRIB3, LY6K, LHFPL7, CYP2C19, ZNF511, SH2D7, GK3, FAM151A, SLC7A4, TRIM34, RPS27A, CIDEA, MZB1, CCDC172, FGF8, PABPC1L2B, RPL11, RPL37A,
TPT1, PCDHGC3, BCL2, MCIDAS, RPS11, RPL41, SLC30A2, DDT, OR10A6, TMEM151A, G6PC2, TRIM7, CRYAA, RBMXL2, APOE, ZSCAN4, INHBC, CCDC177, DDX59, SERPINB8, PTK6, EEF1A1, NPPA, LOC122526780, SURF4,
TAF1L, SPINT3, MIA, MBOAT4, WDR44, KCNC2, RPL27A, COL17A1, NHLRC1, TMCO5A, SLC30A7, OCIAD2, MDN1, DCAF4L1, SH2D4B, GRM6, OXT, UBA52, RPS24, MACC1, HSPA8, CFAP157, CC2D2A, FXYD2, SDSL,
CAMTA1, TMEM167A, ZNF556, ZAN, OR52B6, PDGFRA, TPP1, PCDHGA7, ALDH1A3, DIABLO, FOXN1, MS4A15, CHRDL1, FAM90A26, SLC22A11, OR13G1, CIAO2B, F5, DLK1, GOLGA1, RPL28, CACNG2, GABRB3, FOLR1, UQCR11,
TNMD, RPL35A, ARHGDIB, AQP9, RPS3A, RBM26, PCDHB6, SERTM2, RAB12, CMKLR2, VCAN, CFHR5, COA1, POF1B, HCRTR1, RPL23A, FGF13, RAB7B, RPL9, GSTT2, CD53, TUBB1, HSPB2, FSBP, C1orf162,
GDF9, AGR3, DRC5, ESYT2, RIPOR1, CCDC187, ICE2, RPL14, IGF2BP3, CPLX4, FAM90A1, RPS7, NACA, OR4M2, CASQ1, CLEC2A, HERC4, SLC2A2, TMEM94, SPTA1, GLCCI1, NOBOX, SLC6A18, SIGLEC7

Silenced gene: NDUFB4
